# Snca KO mouse GSE19534 sample 469

Organism: Mus musculus
Source: Enrichr library Gene Perturbations from GEO
Set type: genes differentially expressed after knockdown, knockout, mutation or overexpression of the named gene
Resource: http://www.ncbi.nlm.nih.gov/geo/

Up-regulated or higher (292):
E130002L11Rik, Alpk2, Actc1dt, Rbm12b1, Slco1c1, Swt1, Homez, Xk, Hycc2, Iqcc, Gvin1, 1700102P08Rik, Epha3, Usp2, 2610021A01Rik, Atf3, Pamr1, 2900084O13Rik, Prdm16os, Pole4, Map2k6, Serinc2, Brwd3, Esyt3, Qser1,
Gprc5c, Egr3, Gdnf, Kcnq1ot1, E430024C06RIK, Ccnk, A930036K24Rik, Cep170, Slc18a3, Phgdh, Spaca9, Pir, 4930422C21Rik, Bcl6b, 8430436C05RIK, Shroom4, Syt10, Mcpt2, GM19346, Pdk4, Tsc22d3, Sema6b, Klf16, Ifit3, Zfp541,
4933412O06Rik, Phf6, Plscr1, Dusp4, Gcnt1, D230044B12Rik, 9530085L11Rik, Bag3, Acer2, Cntn4, Cnmd, A730054J21Rik, B830012L14Rik, Pcsk1, Slc16a7, C030011L09Rik, 0710001D07Rik, Ppard, Neb, Hoxaas2, Kcnj2, LOC553096, Glo1, Upb1, Zbtb11,
Prg4, Ssh2, Rgs16, Lcn2, Sycp1, H2-Q7, Fut1, Txnip, Ccdc3, Cebpd, Snx16, H2-Q6, H2-T7, Max, Tia1, Fosl2, Insyn2b, Unc5d, Nr4a2, Atp10d, Dmp1, Nr4a3, Ccn2, Coq10b, Edn1,
Rbks, A330023F24Rik, Ccdc117, Jchain, Klf4, Gm10336, Sinhcaf, Irf5, Dbp, Dmxl1, Neurod6, Mertk, Gm7694, Hspa1b, Bhlhe22, Egr2, Ifit1, Bdnf, Zfp229, Kctd9, Egfl6, Gm19313, 9430025N12Rik, H2-T11-ps, D3Wsu106e,
S100a9, GM19512, Zfp879, Chst9, D330013E07Rik, Klf2, Arfgef3, Bcl6, Avpr1b, Sowahb, A930006K02Rik, AA407881, 6030487A22Rik, Olfm4, Arhgap11a, Ythdf1, Adgrf5, Lratd1, Robo4, Taf4, Pura, Per2, Gm1123, Sgk1, GM20120,
Dclk3, Cd14, Ninl, Krt19, Rbm15, Rad54b, Wnt6, Zbtb40, 5730409N24Rik, Serpinb9, Per1, Plac8, Rnase1, Pprc1, Acsl4, Mthfd1l, Prss16, Tmem132c, Scn11a, Ch25h, Pcdhb7, Pygl, Ciart, LOC100504348, Ccdc85a,
Sh3tc1, Eva1a, Nlrp5, 1200015M12Rik, Rbm12, Spry4, Smg7, Cacna1c, Kcnj12, Rbm14, Ccdc146, Tmc4, C030046G05, Tigd2, Slc5a1, Nr4a1, Dusp6, Zfp189, Eomes, 1700105P06Rik, GM19270, Zbtb16, Gm6756, Pcdh19, Nostrin,
Arhgap45, Olfml3, Lrig2, Nanos1, Rc3h1, Fos, Zbed4, B3galt2, Rhpn2, Zmym1, A130064L14RIK, Irs1, 1700052M18Rik, D15Wsu126e, 5730471H19Rik, Cabcoco1, Fzd1, Ctla2a, Slc41a3, Gm10700, Slc7a11, Zdbf2, Desi2, Vwa7, Furin,
Gbp6, Fam53c, 4930422N03Rik, A630014C17Rik, Rtn4rl1, 5330406M23Rik, Prl2c2, Epc2, Zfp180, Slc15a5, Gm15622, Rps6ka3, Zfp326, Dcun1d3, Apold1, Ctla2b, R3hdm2, Susd6, Klf6, Hey2, Zc3h12c, Rsbn1, Rab30, Trim67, Tpm4,
D930020B18Rik, Cep120, Tent5a, Cry1, Oaf, BB182297, Drgx, AI956758, Ifrd1, Ctse, 5430421B17, 5430440L12Rik, C030023E24Rik, Stk32a, Dysf, Hspa2, Plscr2, Osmr, Grin3b, Plcb3, Gm19719, 2900016J10Rik, Vwf, Tbx6, BC052040,
Hspa1a, Hmcn1, Dcaf10, Timp1, Homer1, 2810459M11Rik, Gh, Nckap5, Garre1, Zfp451, Klf15, Mapk13, Samd8, Irgm2, 9030607L20Rik, Nexn, Dnah7b

Down-regulated or lower (307):
1600023N17Rik, 1700064N11Rik, 1700072H12Rik, 1700091H14Rik, 1700109H08Rik, 2010320M18Rik, 2310035P21Rik, 2410022M11Rik, 2610019N06Rik, 2610020C07Rik, 2610028L16Rik, 2610306M01Rik, 2700079J08Rik, 2810408M09RIK, 2900042A17Rik, 2900057H02Rik, 2900064B18Rik, 3110005L24Rik, 3110038A09Rik, 4432414F05Rik, 4833414E09Rik, 4930537H20Rik, 4930570G19Rik, 4930579G24Rik, 4932443L11Rik,
5430427G11Rik, 5430434F05Rik, 5730403I07Rik, 5730453C05Rik, 6030445D17Rik, 6330415B21Rik, 6330525I24Rik, 6430537I21Rik, 6430590A07Rik, 6720407P12Rik, 7530414M10Rik, 8030494B02RIK, 8430432A02Rik, 9030622M22Rik, 9130604C24Rik, 9430034N14Rik, 9430047L24Rik, 9430083A17Rik, 9630021D06RIK, A030007N12Rik, A130004G11Rik, A230061C15Rik, A330084C13Rik, A430061O12Rik, A430081F14RIK,
A830021K08Rik, A830091E24, AA386476, AA409587, Abhd14b, Adamts18, Adarb1, Adrb1, Agtr1a, AI428301, AI451250, AI480624, Airim, Alas2, Ank2, Ankrd39, Ano8, Anxa4, Aox1, Arf5, Asgr1, AU015603, B130034C11Rik, BB211804, Bbs9,
BC001981, BC038331, Bcdin3d, Bend3, Bltp2, C030007I01Rik, C130015C19, C130079B09Rik, C230014O12Rik, C230066G23Rik, C230098O21Rik, C76554, C76876, C77673, Camk1d, Camkk2, Catspere2, Cbln4, Ccdc163, Ccdc74a, Cd19, Cd24a, Cd83, Chst7, Cldn25,
Cldn5, Cnga4, Cpa5, Creg2, Cripto, D030041H20RIK, D10Bwg1070e, D10Ertd761e, D130051D11Rik, D19Ertd409e, D1Ertd564e, D1Ertd75e, D2Ertd93e, D430040D24Rik, D5Ertd683e, D630038D15Rik, D9Ertd256e, D9Ertd292e, D9Ertd306e, Dab2ip, Decr2, Dffb, Dgki, Dleu7, Dmap1,
Dnah12, Dnajb14, Dpp7, Dtx3, DXErtd242e, E330018D03RIK, Efcab7, Efna1, Elfn2, Eno1, Exoc3l, Fabp7, Fam171a2, Fbxl6, Fbxo5, Foxp1, Gabra5, Gabrg2, Gale, Ggcx, Gjb1, Gkn2, Glra1, Gm10062, Gm10330,
Gm10482, Gm11266, Gm11772, Gm14022, Gm15085, Gm15527, Gm17597, Gm17690, Gm17733, Gm19451, GM19586, GM19746, GM19773, Gm20083, Gm20274, Gm3556, Gm4285, Gm4354, Gm7536, Gpr158, Gprin2, H1f0, H2ac19, H2bc27, H4c2,
H4c3, Hbb-b1, Hbb-b2, Hgh1, Hk2, Hmgcs2, Hnf1a, Hoxc4, Hoxd9, Hsf2, Ier2, Ier5, Ifitm1, Igfbp1, Isoc2b, Itfg2, Kcna2, Krt222, Krt6b, Lamp5, Lcmt2, Lipt1, LOC100040377, LOC100503888, LOC100504423,
LOC100505066, LOC100505161, LOC552904, Lpxn, Mageb16, Malt1, Mblac1, Mcat, Mecr, Medag, Mettl5os, Mir124-2hg, Mir425, Mirlet7b, Mlst8, Mmp14, Moxd1, Msantd1, Mtrfr, Mvd, Ncmap, Neat1, Nelfa, Nemp2, Neurl1b,
Nfu1, Ntmt1, Olig1, Olig2, Otof, Otud7a, Oxld1, Palb2, Pcgf1, Pctp, Plvap, Ppil6, Prkab1, Prss3, Prss56, Psg28, Pttg1ip2, Pwwp3a, Pxylp1, Rab12, Rab13, Rab37, Radil, Rara, Reno1,
Retsat, Rpia, Rsrp1, Samd12, Scly, Sdhaf1, Sebox, Sema4c, Sema4f, Sgk2, Shd, Sirt4, Slc25a31, Slc2a6, Slc35d3, Snapc5, Snca, Snhg26, Snord47, Sobp, Sostdc1, Spr, Srp54b, Srsf5, Stk11ip,
Supt7l, Sv2c, Syt5, Tac2, Thnsl2, Tipin, Tmem269, Tmem80, Tsks, Tspan17, Ttc39a, Ube2l6, Ucn, Vamp8, Vstm4, Wfs1, Wif1, Xlr3b, Xpc, Xpnpep3, Zbtb5, Zc3h13, Zer1, Zfp433, Zfp593os,
Zfp647, Zfp652os, Zfp69, Zfp810, Zfp867, Zfp941, Zfp97

Study: GSE19534
